# CCT-251545

Organism: Homo sapiens
Source: Harmonizome dataset LINCS L1000 CMAP Chemical Perturbation Consensus Signatures
Set type: small molecule perturbation
Association: gene-small molecule associations by differential expression of gene following small molecule perturbation
Measurement: gene expression by L1000 assay

Increased expression (19):
USP7, RPS5, EMX2, PRPF4, SKIL, WASHC4, MBD5, APTX, XPO4, IFRD2, URB1, CYP4B1, CGREF1, QRSL1, DDX18, LRPPRC, NOP10, SLC7A11, FZD5

Decreased expression (25):
E2F2, TIMM17B, MAMLD1, H2BC12, GTSE1, SOX10, MYBL1, CD40, PNMT, SSX3, USP11, TROAP, KIR2DL1, DSCAM, MFGE8, ANKRD10, ARHGEF9, CDCA3, CENPF, REEP2, KAT2B, SLC37A4, MADCAM1, GVINP1, PLA2G2D
